# CPC013 MCF7 24H-BRD-K58547240-10.0

Organism: Homo sapiens
Source: Enrichr library LINCS L1000 Chem Pert
Set type: genes differentially expressed after treatment with a drug or compound
Resource: https://clue.io/

Up-regulated or higher (30):
AAGAB AASS ABCC5 ABCC8 ACTL7A ATXN2L CCDC144A CDH17 CLN8 CPD HIC2 KIF15 L1CAM LAMP2 LOX NPY4R NR0B1 NR0B2 OTOF PIN1P1 PLCE1 PRPF18 SRCAP TALDO1 TANC2
WASHC3 ZWILCH ZWINT ZXDB ZXDC

Down-regulated or lower (22):
ACOX1, ANXA11, BASP1, CCDC33, CCDC40, CLDN18, CPNE3, CSGALNACT2, GFI1B, H2AC11, KAT6A, PIN1, PSME2, UFM1, ZNF783, ZNF79, ZNHIT2, ZNHIT6, ZPBP, ZSCAN12, ZSCAN16, ZYX
